Hexylresorcinol_NCI-H460
Homo sapiens, Harmonizome dataset Tahoe Therapeutics Tahoe 100M Perturbation Atlas

Hexylresorcinol perturbation in NCI-H460 cell line (Tahoe Therapeutics)

Set type: drug perturbation
Association: gene-drug perturbation associations by differential expression of gene following drug perturbation
Measurement: gene expression by RNA-seq

Increased expression (100):
PDE4D FN1 COL5A2 CDH11 PSD3 PDE10A CDH13 EFNA5 PCBP3 DPP10 NALF1 PLCB1 PYGL SMYD3 ADARB2 GDA PITPNC1 SLC39A8 P3H2 ADAMTS6 TNFRSF19 MAML3 NPAS2 AGAP1 SPTBN1
TBXT PDE3A AHNAK CD109 GPRIN3 IGFBP3 IMMP2L SEMA3A CACNA2D3 SERPINE2 NAMPT IGF1R PTPRM ESYT2 PTGR1 TNFAIP3 PGK1 NHSL1 ADGRD1 CRLF2 RASSF8 RPL4 EPB41L3 GPAT3 AUTS2
DISP1 PTPN12 RPLP1 ZEB2 TTC28 AGFG1 RAB3B ANXA2 INHBA FTH1 NRG1 TGFBI NRCAM RAD51B RERE SEMA3D TMX4 FAM13A CTNND2 ALPK2 PRKN BMERB1 BCAS3 SLC2A13 SLC16A6
BHLHE40 SPOCK1 DNER CD55 LRRFIP1 OSMR ITPK1 DGKD RPH3AL INVS PARP4 SLC7A2 PDPK1 LAMC1 PRKAA2 PDE1A EEF1A1 RHOB SORBS2 DPYSL2 MAP7 PRELID2 SERPINB2 GRAMD1B RPS27

Decreased expression (100):
HSP90B1, HSPA5, VCL, GAPDH, HERC4, ATP1B3, INTS6, ZSWIM6, HSP90AA1, NUCKS1, CXCL8, KYNU, CRIM1, NPM1, SRGAP1, ACTG1, ZC3HAV1, ABL2, HNRNPA2B1, PDLIM5, NAP1L1, RPL9, MCL1, PABPC1, HSP90AB1,
SPAG9, TPT1, FNDC3A, MORF4L2, EXT1, SAMD4A, SQSTM1, CANX, HSPD1, ATP2B1, ARIH1, TGFBR1, EGR1, PRRC2C, PTMA, TAF1D, LDHA, B2M, CHD1, PLCB4, EIF4A1, RPL37A, SMOC1, LUC7L3, IFIT2,
HIVEP2, GOLGA4, COPA, MYOF, TRA2A, ATAD1, SMAD2, KTN1, NR4A2, RPS24, GFPT1, CLTC, ERRFI1, HUWE1, IFIT3, PCBP2, RPL35A, PDIA6, GBE1, GOLGB1, TAX1BP1, USP53, TMSB10, RPS27A, HNRNPC,
GARS1, PRPF40A, HERPUD1, SEC31A, CNOT1, TEAD1, P4HB, HNRNPH1, SETX, ADARB1, ANKRD17, RAB7A, DSCAM, FTL, EIF5B, POTEF, RPLP2, VDAC1, APLP2, RPS2, LMNA, EIF1, BRD2, SRGN, USP15
